Organism: Homo sapiens
Source: Enrichr library LINCS L1000 Chem Pert
Set type: genes differentially expressed after treatment with a drug or compound
Resource: https://clue.io/

Up-regulated or higher (82):
- ADIRF (adipogenesis regulatory factor)
- AEBP1 (AE binding protein 1)
- ANXA4 (annexin A4)
- AQP1 (aquaporin 1 (Colton blood group))
- BACE2 (beta-secretase 2)
- BSG (basigin (Ok blood group))
- C7 (complement C7)
- CAPN1 (calpain 1)
- CAV2 (caveolin 2)
- CEACAM6 (CEA cell adhesion molecule 6)
- CFB (complement factor B)
- CLDN10 (claudin 10)
- COL1A2 (collagen type I alpha 2 chain)
- COMP (cartilage oligomeric matrix protein)
- CP (ceruloplasmin)
- CREB1 (cAMP responsive element binding protein 1)
- CRYAB (crystallin alpha B)
- CYFIP2 (cytoplasmic FMR1 interacting protein 2)
- CYP51A1 (cytochrome P450 family 51 subfamily A member 1)
- EFEMP1 (EGF-like fibulin extracellular matrix protein 1)
- EIF5A (eukaryotic translation initiation factor 5A)
- EPHX1 (epoxide hydrolase 1)
- FLRT2 (fibronectin leucine rich transmembrane protein 2)
- G6PD (glucose-6-phosphate dehydrogenase)
- GALNT12 (polypeptide N-acetylgalactosaminyltransferase 12)
- GM2A (ganglioside GM2 activator)
- GPX3 (glutathione peroxidase 3)
- GSTA4 (glutathione S-transferase alpha 4)
- GULP1 (GULP PTB domain containing engulfment adaptor 1)
- HERC6 (HECT and RLD domain containing E3 ubiquitin protein ligase family member 6)
- HLA-DQA1 (major histocompatibility complex, class II, DQ alpha 1)
- HMGN3 (high mobility group nucleosomal binding domain 3)
- HMGN5 (high mobility group nucleosome binding domain 5)
- IFI6 (interferon alpha inducible protein 6)
- IFIT1 (interferon induced protein with tetratricopeptide repeats 1)
- IFITM1 (interferon induced transmembrane protein 1)
- IFITM2 (interferon induced transmembrane protein 2)
- IFITM3 (interferon induced transmembrane protein 3)
- IGFBP2 (insulin like growth factor binding protein 2)
- KRT18 (keratin 18)
- KRT19 (keratin 19)
- KRT8 (keratin 8)
- LAPTM4B (lysosomal protein transmembrane 4 beta)
- LPL (lipoprotein lipase)
- LTA4H (leukotriene A4 hydrolase)
- LTBP3 (latent transforming growth factor beta binding protein 3)
- MAGEA3 (MAGE family member A3)
- MAGEA6 (MAGE family member A6)
- MAOA (monoamine oxidase A)
- ME1 (malic enzyme 1)
- NDN (necdin, MAGE family member)
- NPIPB3 (nuclear pore complex interacting protein family member B3)
- NPRL2 (NPR2 like, GATOR1 complex subunit)
- NPY1R (neuropeptide Y receptor Y1)
- NR2F2 (nuclear receptor subfamily 2 group F member 2)
- NTS (neurotensin)
- PAN2 (poly(A) specific ribonuclease subunit PAN2)
- PAPSS1 (3'-phosphoadenosine 5'-phosphosulfate synthase 1)
- PAWR (pro-apoptotic WT1 regulator)
- PBX1 (PBX homeobox 1)
- PPP1R1A (protein phosphatase 1 regulatory inhibitor subunit 1A)
- PPT1 (palmitoyl-protein thioesterase 1)
- PRKAR2B (protein kinase cAMP-dependent type II regulatory subunit beta)
- PSIP1 (PC4 and SRSF1 interacting protein 1)
- RAMP1 (receptor activity modifying protein 1)
- RBP1 (retinol binding protein 1)
- RGS5 (regulator of G protein signaling 5)
- RPIA (ribose 5-phosphate isomerase A)
- SCD (stearoyl-CoA desaturase)
- SERPINE2 (serpin family E member 2)
- SNX10 (sorting nexin 10)
- STXBP2 (syntaxin binding protein 2)
- TFPI (tissue factor pathway inhibitor)
- TGM2 (transglutaminase 2)
- TMSB15A (thymosin beta 15A)
- TPBG (trophoblast glycoprotein)
- TPD52 (tumor protein D52)
- TSPAN13 (tetraspanin 13)
- TSPAN8 (tetraspanin 8)
- TSPYL5 (TSPY like 5)
- WASF1 (WASP family member 1)
- WFDC2 (WAP four-disulfide core domain 2)

Down-regulated or lower (146):
- ABL1 (ABL proto-oncogene 1, non-receptor tyrosine kinase)
- ADM (adrenomedullin)
- ADRB2 (adrenoceptor beta 2)
- APOLD1 (apolipoprotein L domain containing 1)
- AREG (amphiregulin)
- ARF6 (ARF GTPase 6)
- ARID4B (AT-rich interaction domain 4B)
- ATF3 (activating transcription factor 3)
- BACH1 (BTB domain and CNC homolog 1)
- BMP2 (bone morphogenetic protein 2)
- BTG1 (BTG anti-proliferation factor 1)
- BTG2 (BTG anti-proliferation factor 2)
- C3orf52 (chromosome 3 open reading frame 52)
- CADM1 (cell adhesion molecule 1)
- CBLB (Cbl proto-oncogene B)
- CCL20 (C-C motif chemokine ligand 20)
- CCN1 (cellular communication network factor 1)
- CCNF (cyclin F)
- CCNL1 (cyclin L1)
- CDC25A (cell division cycle 25A)
- CDC42EP4 (CDC42 effector protein 4)
- CDCA4 (cell division cycle associated 4)
- CDK5R1 (cyclin dependent kinase 5 regulatory subunit 1)
- CDKN1B (cyclin dependent kinase inhibitor 1B)
- CDKN2AIP (CDKN2A interacting protein)
- CEBPB (CCAAT enhancer binding protein beta)
- CEBPD (CCAAT enhancer binding protein delta)
- CEBPG (CCAAT enhancer binding protein gamma)
- CHD1 (chromodomain helicase DNA binding protein 1)
- CRABP1 (cellular retinoic acid binding protein 1)
- CXCL2 (C-X-C motif chemokine ligand 2)
- CXCL3 (C-X-C motif chemokine ligand 3)
- CXCL8 (C-X-C motif chemokine ligand 8)
- CYP1B1 (cytochrome P450 family 1 subfamily B member 1)
- DDIT4 (DNA damage inducible transcript 4)
- DDX21 (DExD-box helicase 21)
- DDX3Y (DEAD-box helicase 3 Y-linked)
- DLC1 (DLC1 Rho GTPase activating protein)
- DLX2 (distal-less homeobox 2)
- DNAJB1 (DnaJ heat shock protein family (Hsp40) member B1)
- DST (dystonin)
- DUSP1 (dual specificity phosphatase 1)
- DUSP4 (dual specificity phosphatase 4)
- DUSP5 (dual specificity phosphatase 5)
- DUSP6 (dual specificity phosphatase 6)
- DYRK3 (dual specificity tyrosine phosphorylation regulated kinase 3)
- EGR3 (early growth response 3)
- EIF5 (eukaryotic translation initiation factor 5)
- EMP1 (epithelial membrane protein 1)
- ETS2 (ETS proto-oncogene 2, transcription factor)
- FASTKD5 (FASTK mitochondrial RNA regulator 5)
- FBXL12 (F-box and leucine rich repeat protein 12)
- FEM1C (fem-1 homolog C)
- FHL2 (four and a half LIM domains 2)
- FOSL1 (FOS like 1, AP-1 transcription factor subunit)
- FOSL2 (FOS like 2, AP-1 transcription factor subunit)
- FOXD1 (forkhead box D1)
- FOXF2 (forkhead box F2)
- GADD45A (growth arrest and DNA damage inducible alpha)
- GADD45B (growth arrest and DNA damage inducible beta)
- GEM (GTP binding protein overexpressed in skeletal muscle)
- GPM6B (glycoprotein M6B)
- GPRC5A (G protein-coupled receptor class C group 5 member A)
- GRWD1 (glutamate rich WD repeat containing 1)
- GSPT2 (G1 to S phase transition 2)
- HBB (hemoglobin subunit beta)
- HBEGF (heparin binding EGF like growth factor)
- HES1 (hes family bHLH transcription factor 1)
- HILPDA (hypoxia inducible lipid droplet associated)
- HMOX1 (heme oxygenase 1)
- HOXA5 (homeobox A5)
- ICAM1 (intercellular adhesion molecule 1)
- IER2 (immediate early response 2)
- IER3 (immediate early response 3)
- IER5 (immediate early response 5)
- ISG20 (interferon stimulated exonuclease gene 20)
- ITGA6 (integrin subunit alpha 6)
- JMJD6 (jumonji domain containing 6, arginine demethylase and lysine hydroxylase)
- JUN (Jun proto-oncogene, AP-1 transcription factor subunit)
- JUNB (JunB proto-oncogene, AP-1 transcription factor subunit)
- JUND (JunD proto-oncogene, AP-1 transcription factor subunit)
- KDM3A (lysine demethylase 3A)
- KLF10 (KLF transcription factor 10)
- KLF4 (KLF transcription factor 4)
- KLF6 (KLF transcription factor 6)
- LAMB3 (laminin subunit beta 3)
- LDLR (low density lipoprotein receptor)
- MAD2L1BP (MAD2L1 binding protein)
- MAFF (MAF bZIP transcription factor F)
- MAPK6 (mitogen-activated protein kinase 6)
- MARCKS (myristoylated alanine rich protein kinase C substrate)
- MCL1 (MCL1 apoptosis regulator, BCL2 family member)
- MED17 (mediator complex subunit 17)
- MME (membrane metalloendopeptidase)
- MTF2 (metal response element binding transcription factor 2)
- MYC (MYC proto-oncogene, bHLH transcription factor)
- NFIL3 (nuclear factor, interleukin 3 regulated)
- NFKBIA (NFKB inhibitor alpha)
- NGDN (neuroguidin)
- NR4A3 (nuclear receptor subfamily 4 group A member 3)
- NRIP1 (nuclear receptor interacting protein 1)
- NRN1 (neuritin 1)
- PDE4B (phosphodiesterase 4B)
- PDGFA (platelet derived growth factor subunit A)
- PFKFB3 (6-phosphofructo-2-kinase/fructose-2,6-biphosphatase 3)
- PHLDA1 (pleckstrin homology like domain family A member 1)
- PLIN2 (perilipin 2)
- POLR1C (RNA polymerase I and III subunit C)
- PTX3 (pentraxin 3)
- RBM15 (RNA binding motif protein 15)
- RCAN1 (regulator of calcineurin 1)
- RELB (RELB proto-oncogene, NF-kB subunit)
- RGS2 (regulator of G protein signaling 2)
- RHOB (ras homolog family member B)
- RND3 (Rho family GTPase 3)
- RORA (RAR related orphan receptor A)
- RRS1 (regulator of ribosome synthesis 1)
- SCGB2A2 (secretoglobin family 2A member 2)
- SDC4 (syndecan 4)
- SERTAD2 (SERTA domain containing 2)
- SGK1 (serum/glucocorticoid regulated kinase 1)
- SIK1 (salt inducible kinase 1)
- SLC19A2 (solute carrier family 19 member 2)
- SLC30A1 (solute carrier family 30 member 1)
- SMAD7 (SMAD family member 7)
- SNAI2 (snail family transcriptional repressor 2)
- SOX4 (SRY-box transcription factor 4)
- SPRY2 (sprouty RTK signaling antagonist 2)
- STC2 (stanniocalcin 2)
- TBX3 (T-box transcription factor 3)
- TGFBR3 (transforming growth factor beta receptor 3)
- TGIF1 (TGFB induced factor homeobox 1)
- TIPARP (TCDD inducible poly(ADP-ribose) polymerase)
- TNFAIP3 (TNF alpha induced protein 3)
- TNFRSF10B (TNF receptor superfamily member 10b)
- TNFRSF1A (TNF receptor superfamily member 1A)
- TOB1 (transducer of ERBB2, 1)
- TOB2 (transducer of ERBB2, 2)
- TSC22D2 (TSC22 domain family member 2)
- VCL (vinculin)
- VEGFA (vascular endothelial growth factor A)
- WEE1 (WEE1 G2 checkpoint kinase)
- ZFP36 (ZFP36 zinc finger CCCH-type)
- ZFP36L2 (ZFP36 like 2 zinc finger CCCH-type)
- ZMIZ1 (zinc finger MIZ-type containing 1)
- ZNF281 (zinc finger protein 281)

Gene list: LJP006 HME1 3H-alvocidib-0.12
